Gene set: GSE142994 0 V 1 ELLAGIC ACID HUMAN
Species: Homo sapiens
Database: Enrichr library RummaGEO DrugPerturbations 2025
Study: GSE142994
Set type: genes differentially expressed after treatment with a drug or compound
Resource: https://rummageo.com/

Up-regulated or higher (250):
ACD, ACSL1, ADAMTS20, ADGRE5, ADORA2A, AGTRAP, AHCYL1, AHNAK, ALDH16A1, AMH, ANGPTL4, ANKHD1-EIF4EBP3, ANKRD13D, ANTXR2, AOC1, AP1S2, AP4S1, AP5B1, APOLD1, ARHGAP22, ARHGEF2, ARHGEF6, ARL6IP1, ARMH1, ARRB2,
ATL3, ATM, ATRAID, AVPR2, BIN2, BRCA2, C1orf74, C1QTNF6, CACNA2D4, CBX5, CCDC30, CCDC62, CCDC88B, CCN4, CD226, CD40LG, CD59, CD82, CD84, CEL, CERS1, CFAP70, CHRAC1, CIBAR1, CKLF,
CLDN5, CLINT1, COPZ1, COQ5, CR1, CREB3L2, CYBB, CYP4V2, DDX60L, DMXL2, DNAJC4, DNHD1, DZIP3, E2F2, EDEM3, EID1, ENTPD7, ERAP2, ETS1, ETV5, FAM120B, FAM135A, FANCD2, FLNA, FLOT1,
FMC1-LUC7L2, FMNL1, FTSJ1, GAA, GAS7, GASK1A, GATA2, GBE1, GLYAT, GMFG, H3-3B, HLA-C, HLA-E, HRH4, HSH2D, HVCN1, IFT27, IGFL4, IL16, IL17RA, IL2RG, IL6R, INPP5D, ITGA6, ITGAM,
ITGAX, ITGB2, IVD, JHY, KATNAL2, KCNA6, KCNJ14, KICS2, KRR1, LASP1, LGALS1, LGALS12, LITAF, LMBRD1, LRG1, LRRC8C, LTB4R, LTO1, MAP3K7, MAPK14, METTL25B, METTL9, MIB2, MICAL1, MNMIP1,
MRC2, MYB, MYBPC3, MYH3, NBPF1, NCR3, NDRG1, NEK9, NEMP1, NFE2, NFKBID, NGEF, NLRP4, NOTCH3, NUB1, NUDT7, OPHN1, OPRL1, P2RX5, PAQR6, PARG, PATL2, PCDH12, PCMTD2, PCNX1,
PDZD2, PER3, PFKFB3, PKM, PLAC8, PLEK, PLXND1, PPARA, PPIA, PPP2R2D, PRKCB, PTGR3, PTTG1, QRICH2, RAB22A, RAB32, RAB37, RAB3D, RAC2, RASGRP2, RASSF3, RBM38, RBPJ, RCSD1, RFLNB,
RFTN2, RFX8, RGS18, RHBDL1, RHEX, RHOU, RNF213, RNPEP, RORA, RRP12, RRP15, RRP1B, RRP36, RRP7A, RRP8, RTL6, S1PR3, SEC24D, SEPTIN1, SERPINB1, SERPINB10, SERPINB2, SERPINB8, SIPA1L1, SLC15A2,
SLC22A15, SLC26A2, SLC35D2, SLC45A3, SLC7A4, SMIM14, SP100, SPACA4, SPINT1, SPTAN1, SRGN, SRSF5, STX16, SUSD3, TAF5, TBCEL, TBL1X, TCTN1, TEP1, TERB1, TIMP2, TLR4, TM7SF3, TMEM167A, TMEM218,
TMEM258, TNFAIP2, TNFRSF10D, TNFSF10, TNRC6B, TOR1AIP1, TOX4, TPCN1, TPM4, TRIM66, TSGA10, TSHZ3, TTR, TUBA4A, UBE3B, UBXN7, UHRF1, VASP, WDR62, WNT4, ZBED6, ZDHHC11, ZFHX2, ZNF862, ZSCAN30

Down-regulated or lower (644):
BSG, DAZAP1, STK10, MTHFD2, POLR2I, ENOPH1, SECISBP2, AMER1, THUMPD1, SPNS3, EIF4G2, FBRSL1, MTR, BEND6, PYROXD1, YDJC, HAUS4, RPL29, RPUSD1, DYNC2H1, CPT1A, PAK1IP1, CSE1L, RALGAPA2, APP,
PSMG1, NPM1, RCL1, MATK, YWHAG, YWHAH, ADSS2, H4C15, NF1, WARS1, H2AC11, PPP1R37, WDR3, PSMD14, GYS1, SOX12, NSMF, HSPA8, PLPPR3, DDX56, PLD6, GLO1, ZZZ3, PHF10, CLDN12,
G3BP2, SOBP, MICOS13, XPO5, CA8, RTEL1, ILF3, CRELD2, GMDS, FGFRL1, PKN1, GTPBP3, ADISSP, ITGAV, PDCD11, ARHGAP23, EBPL, TRIM25, CSPP1, NUDT21, OLA1, XPOT, MBTD1, FBL, PPP3CA,
WDR89, SLC39A14, DDX54, MRPL37, VEGFA, UBP1, CLTCL1, SVIL, EBF3, VDAC2, P2RY6, NAA50, ATP13A3, CNBP, SACS, BOP1, ATAD3A, USP44, SND1, SENP6, CTU2, PAICS, WDR74, RCC1, CYCS,
DBNL, PABPC4, RPS9, RTCA, STARD7, COASY, PDCD2, TFB2M, NCLN, LIN9, MRPL4, EPX, COMMD1, PRPF19, UBA2, RFXANK, SLC7A8, MCM6, JPT2, CNOT12, LOC102724428, NOC3L, ADNP, GMNN, PNKP,
GDF11, RUVBL1, SATB1, SFMBT2, SRP72, PODXL2, DLAT, EPS15, PIKFYVE, SLC38A10, SPAST, NAA25, IPO4, EIF3L, BLMH, GTPBP6, CCDC85B, SOD2, TAF1, CD48, TFRC, CYP1B1, CDK6, SRD5A3, VWA8,
SRPRA, NARS1, B3GNT7, H3C13, OSBPL8, INTS10, ELMO1, EIF3E, PRMT7, TRMT11, CDC16, MAT2A, DDIT4, HMGB3, CNKSR3, SLC6A9, DACH1, SETD1A, SLC2A4RG, RDH13, CDV3, TAF4B, SYNCRIP, FAAP100, AK1,
RASA3, SUMF2, LAMTOR1, PHGDH, RHOF, DNAAF5, NCF4, HSPA9, UBE3A, RSAD1, SRMS, DGKE, TBC1D8, PGK1, CS, UGGT1, MSH6, AFG2A, ZFP36L2, ZNF263, PIGO, PFKL, BZW2, EIF3C, POLRMT,
H2AC21, IPO5, RPL17-C18orf32, CENPM, NPM3, EIF1AX, ZBTB44, NOC2L, CLIC4, SLC25A3, AZIN1, CCT3, DUS3L, EPRS1, GCAT, MAPK6, DDX10, DCAF4, ATP1A3, ARHGDIA, SKIC8, SOAT2, RPL5, MSN, GPR160,
ICE2, MYO19, EP400, GNAQ, PTGES3, MYO1G, CRLS1, RANBP2, RBMX, ASCC3, ADAP1, SCAMP1, FBXO10, CDKAL1, GNL3L, APOOL, STOML2, SRFBP1, CLN6, GARS1, ABCC4, DICER1, NKRF, CMSS1, SEPHS2,
PRPS2, PLIN4, COL23A1, TMEM201, TRMT10C, ST3GAL4, SERBP1, PMM2, CTSC, THRA, COA4, SRSF1, PSME3, AARS2, KBTBD6, RRM2, NREP, ANK2, NUDT4, NUP153, LMAN1, NF2, RMDN2, PLEKHB2, CCND2,
HEATR1, SESN2, ASL, ZNF275, CCDC6, ATP1B3, UNC5C, TXN2, LRBA, C1QBP, RPS5, BEND3, OGFOD1, YWHAQ, FBN1, OAZ1, POLR1A, EIF2S3, ZPR1, ANAPC1, H2BC4, ACTL6A, LRIF1, CCT8, RBFA,
PES1, PATZ1, NOA1, DARS2, PHF6, MTSS2, ENO1, PDIA5, CCT5, ISG20L2, ILDR2, DCTPP1, PRPF8, SDF2L1, TENT4B, IL9R, TCP1, MCRIP1, MAP3K4, PAPOLA, TOMM20, MYCBP, TPD52, SNU13, ITGAL,
CARS1, PUS7, H3C7, IKBKE, FBXL19, TTC5, EIF4A2, GTF2I, NOL6, SNAPC4, OSBPL6, POLR1E, VPS13B, FSTL5, ZNF496, LDLR, MRI1, THEM4, FARSB, SSRP1, H2AC4, CORO1B, ZC3H10, SEMA4A, CCNB1IP1,
POMK, BAG1, FAM217B, IMPDH2, TATDN1, SMG1, FPGT, SFXN2, GOT2, NNT, MUS81, ATF4, SSNA1, HSPA14, CCT6A, LDHB, LDHA, SPEG, H1-4, SNRNP48, TRIM14, PHF14, SLC29A2, PTPN3, LAP3,
SLC38A1, ANKRD44, UTP20, ABLIM1, PRKCSH, PHB2, DYNC2I2, JMJD8, SMARCC1, PFAS, SLC43A1, SLC16A3, LRPAP1, CAPRIN1, NFYA, EIF3H, AK4, FAN1, CHD1L, TMEM165, TUBGCP2, RTN4, GNB4, PQBP1, TBCB,
EIF4EBP1, ZNF124, PRDX4, MACROD1, AHCTF1, MAN2B1, ABCE1, HSPD1, FAM174C, ATP2A2, PHB1, EIF3M, PPA1, NDUFAB1, GNPDA1, UBIAD1, TMEM192, DIAPH2, TTC39C, ST13, VDAC3, PSAT1, SLC3A2, CCT2, TRIM65,
C6orf62, ZMIZ1, THOC3, NUP107, FBXL6, BAHCC1, MAPRE2, TMEM141, PRTN3, EIF5, ECPAS, NAXE, KLHL23, EIF3B, PRMT2IP, PDPK1, NCBP2, PTPRCAP, EIF4E, TRPM7, CEP131, MTMR4, ESRRA, GNL2, EIF4B,
RPL3, PFKP, VDAC1, TRAP1, SLC10A7, GRPEL2, MYC, PPTC7, NECTIN1, IFRD2, CLNS1A, MPHOSPH9, LARP1, TXNIP, ANKRD17, CLTA, EXOC3, DDX49, TSR1, UBXN1, SLC44A1, TOMM40, FAM20B, IRAK1, PTDSS1,
DYNC1H1, TTC27, LSM2, TPI1, IL23R, CCT7, PPIF, PLAA, ERMP1, CIB1, TMEM33, SCAMP3, KPNB1, PALM2AKAP2, P4HB, SLC7A1, SLC7A2, LRPPRC, ALCAM, GTF2IRD1, PPP1CC, CCDC47, EZH2, FAM120A, SMARCB1,
TOMM70, ANKRD36C, FPGS, ESYT1, DCAF13, PGM2, CCNG1, PACSIN2, STC2, ITPR1, SLC1A5, LRRC58, ZNF121, WDR77, UCKL1, DCUN1D4, PCBP1, PI4K2B, CHORDC1, PTPN6, TMEM131L, TOR3A, G3BP1, LMNA, CERS6,
GSTO1, CHAC1, EIF4G1, SLC27A4, PNRC2, BAG2, NMRAL1, HNRNPA0, CCT4, PPP2R1B, MRPL12, ANO6, ADSL, NME4, SINHCAF, MRPL13, DPH7, XPO6, POLD1, UXT, SLC16A7, GPT2, CHMP6, ICE1, B4GALT2,
TERT, ZNHIT6, GFOD1, GDNF, CEP83, NAA15, APEX1, LONP1, SERINC5, RPTOR, SLC43A2, SLC7A5, DDX18, CDC6, SELENOH, DDB1, LRP8, NLN, ELOVL1, TMEM144, QKI, PSMA3, NOL11, NFS1, UBE2D3,
EEF2, FAT2, PITRM1, POLG2, ZDHHC11B, PPARGC1B, EIF3D, DGCR8, NEK6, RNMT, KPNA3, HEATR3, MDN1, USP39, DHX9, CACYBP, SEH1L, UBE2S, MTX2, PCDHA6, PSMG4, MTHFD1L, PCYT2, SLC25A6, SLC7A11,
DUSP3, EPB41L3, ALKBH7, BCLAF1, RNASEH2C, MCM4, SLC29A1, IMPACT, HOOK2, COPS3, CTPS1, RPF2, MYCBP2, MTFR1, RPL4, UCP2, CA2, GNL3, GRSF1, EXOSC5, ATP5PB, ARRDC4, PARP1, PGAM5, NWD2,
PLEKHG4, MARS1, PCK2, SLC25A10, FARP2, NAT10, PSIP1, EIF3I, HSP90AB1, MACF1, CTIF, TEX10, AKAP8, VDR, DCAF17, MOGAT3, PRPF6, RPL7, EIF4A1
